Organism: Homo sapiens
Source: Enrichr library LINCS L1000 Chem Pert
Set type: genes differentially expressed after treatment with a drug or compound
Resource: https://clue.io/

Up-regulated or higher (35):
ACSF2, ADH5, ALDH1A3, APMAP, ASAP2, ASRGL1, ATP2A3, CGA, CMAS, CYP2W1, EIF3M, ERG28, HAVCR1, HBB, HLA-DRA, IL27RA, IQCH, ISG20L2, KCNK5, MFNG, MNAT1, NQO2, OLFML2B, PAX8, PPIB,
PPID, PPP1CA, PRX, PTPN13, RBM15B, SLC27A3, TGFB3, TM4SF1, TMEM230, ZFAND5

Down-regulated or lower (8):
ADCY2 APLNR APOE ARHGAP15 FKBP4 IKBKE MAPKBP1 ZNF862

Gene set: CPC014 VCAP 6H-pz0013-10.0
